Screen: Positive regulators of parkin abundance in HEK293T
Species: Homo sapiens
Database: BioGRID ORCS
Description: GFP-high populations are enriched for cells expressing sgRNAs that positively regulate GFP-PARKIN
Cells: HEK293T (Embryonic Kidney Cell Line)
Setup: Timecourse, 15 Days
Phenotype: protein/peptide accumulation
Library: CRISPRn (Helliwell, 2018) (CRISPRn, knockout, Cas9)
Format: Pool, phenotype screen
Genes scored: 18703
Analysis: RSA
Study: Potting C (2018), PMID 29269392

Hits (60):
- SIAH1 (siah E3 ubiquitin protein ligase 1): Second best guide score x RSA -38.4
- FBXW7 (F-box and WD repeat domain containing 7): Second best guide score x RSA -35.5
- ELAVL1 (ELAV like RNA binding protein 1): Second best guide score x RSA -27.5
- THAP11 (THAP domain containing 11): Second best guide score x RSA -24
- IWS1 (interacts with SUPT6H, CTD assembly factor 1): Second best guide score x RSA -20.8
- INTS6 (integrator complex subunit 6): Second best guide score x RSA -20.4
- TFDP1 (transcription factor Dp-1): Second best guide score x RSA -18.9
- PDS5B (PDS5 cohesin associated factor B): Second best guide score x RSA -16.6
- UBE4B (ubiquitination factor E4B): Second best guide score x RSA -16
- ELOF1 (elongation factor 1): Second best guide score x RSA -15.7
- CNOT10 (CCR4-NOT transcription complex subunit 10): Second best guide score x RSA -15.4
- KDM4B (lysine demethylase 4B): Second best guide score x RSA -13.9
- PDS5A (PDS5 cohesin associated factor A): Second best guide score x RSA -12.9
- E2F3 (E2F transcription factor 3): Second best guide score x RSA -12.3
- RNASEH2B (ribonuclease H2 subunit B): Second best guide score x RSA -11.2
- UCHL3 (ubiquitin C-terminal hydrolase L3): Second best guide score x RSA -10.4
- CNOT1 (CCR4-NOT transcription complex subunit 1): Second best guide score x RSA -10.2
- ZFP36L2 (ZFP36 like 2 zinc finger CCCH-type): Second best guide score x RSA -10.2
- G3BP1 (G3BP stress granule assembly factor 1): Second best guide score x RSA -10.2
- PCDH9 (protocadherin 9): Second best guide score x RSA -9.53
- SINHCAF (SIN3-HDAC complex associated factor): Second best guide score x RSA -8.76
- DIDO1 (death inducer-obliterator 1): Second best guide score x RSA -8.57
- RANBP3 (RAN binding protein 3): Second best guide score x RSA -7.83
- NCLN (nicalin): Second best guide score x RSA -7.82
- SUB1 (SUB1 regulator of transcription): Second best guide score x RSA -7.77
- CAB39 (calcium binding protein 39): Second best guide score x RSA -7.6
- ASB3 (ankyrin repeat and SOCS box containing 3): Second best guide score x RSA -7.57
- PCGF1 (polycomb group ring finger 1): Second best guide score x RSA -7.53
- PTBP1 (polypyrimidine tract binding protein 1): Second best guide score x RSA -7.41
- NF2 (NF2, moesin-ezrin-radixin like (MERLIN) tumor suppressor): Second best guide score x RSA -7.14
- GATA6 (GATA binding protein 6): Second best guide score x RSA -6.41
- KDM3B (lysine demethylase 3B): Second best guide score x RSA -6.32
- MPHOSPH8 (M-phase phosphoprotein 8): Second best guide score x RSA -6.19
- INTS12 (integrator complex subunit 12): Second best guide score x RSA -6.13
- OBI1 (ORC ubiquitin ligase 1): Second best guide score x RSA -5.99
- SRRM2 (serine/arginine repetitive matrix 2): Second best guide score x RSA -5.98
- RBM12 (RNA binding motif protein 12): Second best guide score x RSA -5.71
- COMMD6 (COMM domain containing 6): Second best guide score x RSA -5.63
- MAU2 (MAU2 sister chromatid cohesion factor): Second best guide score x RSA -5.28
- MRGBP (MRG domain binding protein): Second best guide score x RSA -5.1
- PPHLN1 (periphilin 1): Second best guide score x RSA -5.1
- FBXL12 (F-box and leucine rich repeat protein 12): Second best guide score x RSA -4.93
- INTS6L (integrator complex subunit 6 like): Second best guide score x RSA -4.74
- NPRL3 (NPR3 like, GATOR1 complex subunit): Second best guide score x RSA -4.71
- HSPA4 (heat shock protein family A (Hsp70) member 4): Second best guide score x RSA -4.52
- RING1 (ring finger protein 1): Second best guide score x RSA -4.51
- KLF16 (KLF transcription factor 16): Second best guide score x RSA -4.44
- PAXIP1 (PAX interacting protein 1): Second best guide score x RSA -4.34
- CCZ1B (CCZ1B vacuolar protein trafficking and biogenesis associated): Second best guide score x RSA -4.28
- RERE (arginine-glutamic acid dipeptide repeats): Second best guide score x RSA -4.17
- HDGFL2 (HDGF like 2): Second best guide score x RSA -4.14
- STAG2 (STAG2 cohesin complex component): Second best guide score x RSA -4.13
- EPC2 (enhancer of polycomb 2): Second best guide score x RSA -4.01
- CLN5 (CLN5 lysosomal BMP synthase): Second best guide score x RSA -3.9
- ICE1 (interactor of little elongation complex ELL subunit 1): Second best guide score x RSA -3.65
- OGT (O-linked N-acetylglucosamine (GlcNAc) transferase): Second best guide score x RSA -2.86
- FANCD2 (FA complementation group D2): Second best guide score x RSA -1.27
- BRD8 (bromodomain containing 8): Second best guide score x RSA -0.221
- HCFC1 (host cell factor C1): Second best guide score x RSA -0.193
- WAPL (WAPL cohesin release factor): Second best guide score x RSA -0.0745
